Organism: Homo sapiens
Source: Enrichr library LINCS L1000 Chem Pert
Set type: genes differentially expressed after treatment with a drug or compound
Resource: https://clue.io/

Up-regulated or higher (46):
ADRA1A, AK2, ALDOB, ALG12, ANGPT2, ARHGAP33, ARID4B, ATN1, BAZ2A, BBS4, BNIP3, CA4, CD6, CD8B, CENPE, CETN2, CLN5, COCH, CRB1, CYP2R1, DBP, DOCK9, FBLN2, GM2A, HAVCR1,
HAX1, HBB, HDAC6, IGF1R, IL16, INF2, KAT7, KCTD5, KHDRBS3, KLHL20, ME2, OR10J1, PLA2G2E, PPP2R5D, PRY, PSMA7, PTGDR, PTPN2, TG, TM9SF3, ZNF132

Down-regulated or lower (60):
NRIP1, FRMPD4, DPY19L2P2, ARPC4, KCND3, CCDC22, AGL, DSP, CRTAP, CCT8L2, GRB10, LSM14A, RASA1, FRS3, CDKN2D, C6orf62, ATAD2, ELK4, WDR26, ITGB2, DAG1, MISP, TJP1, RPAP1, SLC4A5,
MRM1, CIB2, ARHGAP26, PRDX3, ACSBG1, DRD1, HEG1, ABHD2, BAX, GAR1, ENSA, TP53BP1, CCL4, AFF1, CARMIL1, ATG9A, ICAM3, HNRNPH2, H2BC8, KXD1, ADGRD2, ITGA2B, TRPM3, CELF2, AKT1,
KRT6B, ITSN1, AMOT, SMC1A, CD81, AP1M2, NRXN2, IL1R1, CCNC, ARL6IP1

Gene list: CPC004 HEPG2 6H-dexamethasone acetate-10.0
